Gene list: CRCGN015_HEPG2_48H:H08
Species: Homo sapiens
Database: Harmonizome dataset Carcinogenome Chemical Perturbation Carcinogenicity Signatures
Description: 4-aminostilbene 33.46 um perturbation at 48 h in HEPG2 (Carcinogenome)
Set type: small molecule perturbation
Association: gene-small molecule perturbation associations by differential expression of gene following small molecule perturbation
Measurement: gene expression by L1000 assay

Increased expression (10):
NUCB2, PRKCQ, MEF2C, HDGFL3, ABCB6, SLC1A4, CCNA1, ABHD4, UGDH, HERPUD1

Decreased expression (5):
IER3 PSMD10 TRIB1 ARSJ CXADR
